GTF2I KO MOUSE GSE48790 CREEDSID GENE 1451 UP
Mus musculus (genes given as human orthologs), ChEA3 benchmark signatures

Content: genes that go up after a single transcription factor is knocked out, knocked down or overexpressed (GEO study)

Genes (214):
ADRB2, AGTR2, AHNAK2, ALDH3A1, ANGPTL7, ANK1, AOX1, AP1M2, APCDD1, APOBEC2, AQP5, ARG2, ARHGAP6, ARMCX1, BCAT2, BHMT2, BMP2, BNC1, BNIPL, C1QTNF2, C3, CACNA2D3, CADPS, CAPSL, CBR3,
CCDC122, CCDC160, CCDC3, CCL11, CCL8, CCNG2, CD24, CD34, CD38, CD53, CD55, CDC50B, CDKN1C, CDKN2B, CDS1, CEACAM1, CEACAM20, CELF5, CFH, CHRNA1, CKMT1A, CLDN4, CLEC14A, CLEC2D, CLSTN2,
CRABP1, CREBRF, CRISPLD1, CRMP1, CSF3, CST6, CTSB, CTSK, CYYR1, DDIT4L, DGKK, DKK2, DPP7, DUSP4, E2F2, EFEMP1, EI24, ELOVL7, ENO2, ESRP1, FAM181B, FBP1, FBP2, FMN2, FNIP2,
GADD45A, GALNT7, GAP43, GCH1, GCHFR, GDA, GDF10, GJB5, GNA15, GPA33, GPNMB, GPR83, GPX2, GRB7, GSTT2, H4C8, HAVCR2, HOPX, HS1BP3, HSD11B1, HYAL1, ID4, IGSF21, IL15, INSYN2B,
IVL, KCNE4, KLF15, KLF2, KLHL24, KMT5C, LDHAL6B, LHX2, LILRB4, LIPG, LPIN1, LRRC2, LRRC31, LRRC34, LRRN3, MAP2K6, MAPKAPK3, MCF2, MCTP2, MEAK7, MEP1B, MIA, MKRN3, MLH3, MMP10,
MMP12, MMP9, MRPS6, MSRB2, MT1A, MT4, NAPEPLD, NCEH1, NEUROD1, NFE2, NOTUM, NQO1, NR1I4, NRN1, OLR1, OTOR, PATL2, PCYOX1L, PENK, PERP, PGBD5, PIK3IP1, PIK3R1, PLA1A, PLA2G7,
PLEK2, PLEKHD1, PLIN2, PNMA2, PPP1R14D, PPP1R3B, PRAMEF12, PRDM14, PRICKLE2, PROM1, PRSS12, PRSS3P1, PTGER2, PTGES, PTGS1, RAB20, RALGDS, RAMP3, RGS2, RHAG, RIMKLA, RPS6KL1, RSPH4A, RTN1, S100A8,
SBK1, SELE, SELENOP, SEMA4A, SERPINB7, SHISA2, SLC5A3, SLC6A1, SLC6A15, SLC8B1, SMAGP, SMPDL3B, SOWAHB, SOX15, SPIC, SPTA1, STEAP4, STMN3, STX3, SYT9, TBC1D2, TENM4, TFPI2, TINAGL1, TOR4A,
TPH2, TRIM13, TRIM63, TST, TTC29, TTPA, UAP1L1, UGT1A10, UNC45B, VAV3, VPS26C, VSTM2A, WNT5A, ZBTB8A
